# CDK1.CDK5.GSK3A CPC005 HT29 24H:BRD-K17894950-001-03-6:10

Organism: Homo sapiens
Source: KEA3, L1000FWD kinase drug targets library
Content: genes that change under drugs that target the kinase (L1000)

Genes (411):
IGFBP4 PEG3 VCAN CD200 MYOF GAS7 IL1RAP EPB41L4B UGCG ATP6V0E1 WNT5A CD59 SPEN HGF AOC1 DHRS3 POU4F1 PIR BLVRB EHD1 CD44 CST3 CD36 CEACAM7 CAPN3
ACTA1 TMEM131L ZBTB38 KCTD14 CRABP1 ARHGDIB SESN1 SRRM2 DIO2 EREG S100A9 IFITM1 SPARCL1 YWHAH RNF128 CDC42EP3 AHSP MTCL1 STK10 AHNAK2 TMEM165 MKRN1 ITM2C PLK2 JAM3
LHFPL2 CRIP2 THBS2 ANK3 PPP1R3C PLA2G2A KANK1 ACTG2 VTCN1 FBN2 SFTPB HLA-DQA1 CXCL9 CD79A FASTKD5 F13A1 CITED2 NUPR1 LOX ABCG1 CANX TKTL1 ITGA6 MGP S100A2
SELENBP1 ARMCX1 LYN MAP4K4 CYP1B1 HLA-B PROM1 SYT1 COL7A1 DBI CD163 ETV1 CDKN1B MARCKS BHLHE40 SRGN SLC34A2 BATF3 MAGEA12 KLK6 AHNAK AKR1B1 OAT KLF4 NRCAM
BGN CLDN3 ABCB6 FOLR1 SLC16A6 FOXG1 SNRNP25 TDP2 RBPMS GZMK SMOX LUM ENPP1 LPP NBPF10 C4BPA FBXW4 TSC2 SOSTDC1 AKR1C3 GCLC PDCD4 CRLF1 CCL5 PPM1H
GDI2 GSTA1 SCGB2A2 ELOB CNIH1 MYH11 WIPI1 ASMTL DOK4 FOSL1 CA12 RHBDF1 RGS16 HOPX PTGDS PTGES CUX1 SLAMF1 HBD ALDH1A1 ALDH3A1 CD48 SPON1 CDK5RAP3 GSTZ1
TYRP1 MIR22HG SLC24A3 MSX1 NFIB ADAMTS1 DPYSL3 OXTR REXO2 COQ8A CD9 TUFM TNNC1 FEZ2 DNAJA1 CARS1 GLTP CASP7 XIST COL4A2 IFITM3 MMP7 CDC50B JAG1 FTH1
UBE2I HMGA1 ENPP2 PPL ITM2A DPYSL2 LIF NEB CHST15 SAMSN1 TRDV3 CRP MYL11 COPA GPX7 TAC1 IFIT1 IL1R2 TMBIM6 SERPINA1 LTA FGG OSBPL1A IGHM SLC7A7
BCAS1 SMYD3 SNAP25 CYCS XK OBSL1 NQO1 POLR2I MAPRE1 WARS1 GALNT10 MGLL CTDSPL GPX3 RPL38 ETV5 ITGAE PECR ZNF580 HK1 LPIN1 CHRDL1 TNFRSF21 CD24 IFI6
SRSF6 CLTB IFI27 GPX2 LY6E ASPH PTN ELOVL5 ALOX5AP FCGR2B IL6R SLC22A4 NRIP1 ADCY9 ACSL3 HSPA12A TTN PEG10 RASSF2 CRIP1 HMGCS2 SEC62 TBCB ZDHHC11 COBLL1
METTL3 EPHB2 S100A8 LAMP3 DEPTOR AKR1C1 KRT14 PDE4DIP H1-2 TSKU N4BP2L1 PEBP1 USP3 MPPED2 SERPINA7 TUBA1A ITIH5 UGDH HMGN3 CCNE2 FST HES1 SYNM GAS1 CEPT1
NTHL1 SDC2 CSNK1A1 FECH RHOT2 PMEL AKR1C2 PLCB4 CLU AKR1B10 CARHSP1 SFTPA2 ST6GALNAC2 CLIP3 SMAD3 ESYT1 RPS11 IRF8 AKAP12 HDAC9 COL10A1 IGFBP6 PAM HMOX1 SFN
ASPN PSPH VSNL1 GCLM COMT SLC75A1 TEK FKBP1A USP7 CCN1 PAK1IP1 ECM1 PMM2 NEFH MSL1 CD1A MFAP2 CRTAP CFTR RDH11 MAOB IRS1 SLC27A3 NPY1R KRT6A
SP110 S100A11 PNMA8A TGM2 ARF4 PTPRN2 TACSTD2 ST3GAL6 SMTN KIAA0930 DCT RHOF MT1E TNNC2 MYLK SLC7A11 ACTR3 ADD3 QPCT SERPING1 ASS1 DCLK1 ABAT SMAD2 CA1
POLR3K SLPI HAMP LCP2 CDC42 ESR1 ANKRD46 FTL TRIM16 DDIT3 TJP2 LAMC2 ITGA4 PACSIN2 NKX3-1 CSTA C1S ADGRL2 APOLD1 STUB1 NME3 FARP1 LYZ TRAC ATP5PB
SELL VCAM1 FGFR2 SLC1A4 GSTO1 GLS2 KLHL41 NME4 SPARC SMYD2 SPRY1 SPINT1 TIPARP PMEPA1 SLC2A1 ALDH1A3 ST18 PLPPR1 SALL2 ELF5 MPG UPK1B TAP1 GJA1 RAPGEF5
SLC6A14 QPRT ZIC1 LRIG1 MTSS1 CAV1 RGS5 DDAH1 EFNA1 EXPH5 ENOSF1
